Gene list: SWI5
Species: Homo sapiens
Database: Harmonizome dataset CM4AI KOLF21J CRISPRi Gene Perturbation Atlas
Description: SWI5 recombination repair homolog (yeast).  (NCBI Entrez Gene Database, 375757)
Set type: gene perturbation
Association: gene-gene perturbation associations by differential expression of gene A following perturbation of gene B
Measurement: gene expression by RNA-seq

Increased expression (252):
SBK2, HCRTR1, PRSS41, HES7, SERPINE3, GLYAT, OSGIN1, DUSP10, GSTM3, TMEM100, PAX6, PAX7, SLC16A8, CD19, GNLY, TMPRSS11D, TMPRSS11A, ABCC5, INHBC, RASL10A, FGF23, PARP3, UCN, SLC26A7, QTRT1,
PI16, SIK1, FAM90A1, ADAM33, HSD3B7, PTGER1, GNAT3, PRODH, C1orf146, TMEM71, PARP10, PMEL, NPIPA3, SLC44A5, PRKAA1, ADH6, RASSF9, ADAMTSL2, ADAMTSL5, DMRTC1B, GFAP, COL8A2, NFAM1, WNK2, FAM86B2,
SHCBP1L, GPR20, C11orf86, SERF1B, OTUD6A, CXCL2, ASGR2, SPMIP11, ZAR1, RAG2, CAPN9, CCER2, ALX4, ALX1, ADGRG3, DUSP9, SPRR2F, PRH1-TAS2R14, C20orf203, SLC2A2, ALPG, LOC112694756, LRRC8C-DT, TMT1B, PNMA8C,
H4C14, SMIM43, TUBB8B, STPG3, GSTT4, CFAP206, ITPRID1, MARCHF10, MYL11, CYP2C9, PAPOLB, ASB9, CD79A, CALCA, AKR1D1, CCR6, EDAR, CLDN2, VIT, PCDHB10, PCDHB13, OR1F1, GDA, PVRIG, PDE1B,
KLRF1, KCND1, F5, GATA2, CLEC6A, TUBA4B, DYNAP, ASIC3, PABPC1L2B, PLB1, CNTFR, CCR3, TAF8, RNF157, SPATA31A1, BTNL9, AQP3, ADAP1, CXCR5, CXCR6, SLA, CXCR2, CTAGE4, F11, ZNF548,
IL21R, KLHL1, UBQLNL, EBF4, ITGBL1, RND1, CCL25, CLC, SOWAHD, NAT2, SMAD9, FAIM2, MYO3B, CLUL1, EFCC1, TMPPE, OR2F1, DSC1, PPP1R14C, PDZRN4, GDPD3, C8orf89, KLK14, PCDHA13, PCDHA11,
EGR2, RBM24, TBXA2R, CYS1, PCDHGA7, ADAM7, DAW1, IP6K3, HPX, CD52, SH2D4B, CPA2, OR10Z1, PSKH2, MAB21L1, RASL11A, CYP27B1, OR52N4, FKBP1C, DKK2, PSEN2, C2CD2L, NUP62CL, CCNA1, SHBG,
ADAM20, FRMPD1, C22orf23, CD38, CD34, REM2, C2orf78, CHRNB2, ALDH8A1, NPY, FGF4, IL23A, ECHS1, ELL3, MRLN, NRSN1, WNT4, CASQ1, PLA2G2A, CHRM1, SLITRK3, ACKR3, BATF2, CSPG4, VMAC,
SULT2B1, SERPINB8, PHOSPHO1, GPR150, ARHGAP40, KCNJ11, RAI1, PTPN7, MAGEA12, LY6G5C, PARP15, CACNA2D4, CD8B, CD8A, PTPRK, SLC16A13, AS3MT, SIGMAR1, LHFPL1, S100A10, ACP5, ARRB1, PRRG2, DUSP1, JADE2,
MT2A, WWOX, DPY19L4, SPRY3, CA8, SLC9A7, BBS7, RANBP2, DYRK3, SDCBP2, TSG101, WDR45, PATJ, FBXO11, HECTD2, SUZ12, SMARCAD1, USP34, NME9, TRAPPC6B, PHC3, SEC63, KRABD2, SLC25A11, VIPR2,
CXCL3, NSMF

Decreased expression (110):
- TRIM9 (tripartite motif containing 9)
- ERN1 (endoplasmic reticulum to nucleus signaling 1)
- TOE1 (target of EGR1, exonuclease)
- TBC1D24 (TBC1 domain family member 24)
- SWI5 (SWI5 homologous recombination repair protein)
- NOMO2 (NODAL modulator 2)
- CINP (cyclin dependent kinase 2 interacting protein)
- MFNG (MFNG O-fucosylpeptide 3-beta-N-acetylglucosaminyltransferase)
- P4HA2 (prolyl 4-hydroxylase subunit alpha 2)
- PPP2CA (protein phosphatase 2 catalytic subunit alpha)
- LRRC59 (leucine rich repeat containing 59)
- NUTM2E (NUT family member 2E)
- OXNAD1 (oxidoreductase NAD binding domain containing 1)
- PPP2R5D (protein phosphatase 2 regulatory subunit B'delta)
- GPRIN2 (G protein regulated inducer of neurite outgrowth 2)
- SEMA4F (ssemaphorin 4F)
- ARID5A (AT-rich interaction domain 5A)
- NANOS1 (nanos C2HC-type zinc finger 1)
- WIF1 (Wnt inhibitory factor 1)
- CRACR2A (calcium release activated channel regulator 2A)
- CCT6B (chaperonin containing TCP1 subunit 6B)
- SCN1A (sodium voltage-gated channel alpha subunit 1)
- GRIK3 (glutamate ionotropic receptor kainate type subunit 3)
- USP15 (ubiquitin specific peptidase 15)
- USP28 (ubiquitin specific peptidase 28)
- LIPG (lipase G, endothelial type)
- JUN (Jun proto-oncogene, AP-1 transcription factor subunit)
- TJP1 (tight junction protein 1)
- ZNF395 (zinc finger protein 395)
- BORCS5 (BLOC-1 related complex subunit 5)
- FURIN (furin, paired basic amino acid cleaving enzyme)
- FZD2 (frizzled class receptor 2)
- APCDD1L (APC down-regulated 1 like)
- GALNT8 (polypeptide N-acetylgalactosaminyltransferase 8)
- MRPS10 (mitochondrial ribosomal protein S10)
- BASP1 (brain abundant membrane attached signal protein 1)
- MICALL2 (MICAL like 2)
- SLC46A3 (solute carrier family 46 member 3)
- CELF2 (CUGBP Elav-like family member 2)
- SCN2A (sodium voltage-gated channel alpha subunit 2)
- HYAL1 (hyaluronidase 1)
- CA7 (carbonic anhydrase 7)
- TMEM229A (transmembrane protein 229A)
- ASB14 (ankyrin repeat and SOCS box containing 14)
- PCDHB12 (protocadherin beta 12)
- KLHL31 (kelch like family member 31)
- CCDC33 (coiled-coil domain containing 33)
- SHD (Src homology 2 domain containing transforming protein D)
- RGS11 (regulator of G protein signaling 11)
- WFDC8 (WAP four-disulfide core domain 8)
- BEND5 (BEN domain containing 5)
- TNFRSF11B (TNF receptor superfamily member 11b)
- TECTA (tectorin alpha)
- LSMEM2 (leucine rich single-pass membrane protein 2)
- H2BC8 (H2B clustered histone 8)
- LOC124904542 (uncharacterized LOC124904542)
- SLC36A2 (solute carrier family 36 member 2)
- SSUH2 (ssu-2 homolog)
- CIMAP3 (ciliary microtubule associated protein 3)
- HAPLN1 (hyaluronan and proteoglycan link protein 1)
- BBS12 (Bardet-Biedl syndrome 12)
- ZC2HC1B (zinc finger C2HC-type containing 1B)
- KIF19 (kinesin family member 19)
- MEIOB (meiosis specific with OB-fold)
- CBR3 (carbonyl reductase 3)
- SLC49A3 (solute carrier family 49 member 3)
- PPL (periplakin)
- GXYLT1 (glucoside xylosyltransferase 1)
- MIB2 (MIB E3 ubiquitin protein ligase 2)
- VASH1 (vasohibin 1)
- CMTM4 (CKLF like MARVEL transmembrane domain containing 4)
- RSPH3 (radial spoke head 3)
- H2BC9 (H2B clustered histone 9)
- MDP1 (magnesium dependent phosphatase 1)
- BRSK1 (BR serine/threonine kinase 1)
- NME3 (NME/NM23 nucleoside diphosphate kinase 3)
- USP42 (ubiquitin specific peptidase 42)
- SLC67A1 (solute carrier family 67 member 1)
- ARID5B (AT-rich interaction domain 5B)
- SOD3 (superoxide dismutase 3)
- POGZ (pogo transposable element derived with ZNF domain)
- CDIPT (CDP-diacylglycerol--inositol 3-phosphatidyltransferase)
- ZNF136 (zinc finger protein 136)
- ATXN3 (ataxin 3)
- TAGLN (transgelin)
- AUP1 (AUP1 lipid droplet regulating VLDL assembly factor)
- RNF166 (ring finger protein 166)
- OVOL2 (ovo like zinc finger 2)
- SRPRA (SRP receptor subunit alpha)
- TEX14 (testis expressed 14, intercellular bridge forming factor)
- ACTL6A (actin like 6A)
- ADISSP (adipose secreted signaling protein)
- ABLIM2 (actin binding LIM protein family member 2)
- FAM241A (family with sequence similarity 241 member A)
- KATNB1 (katanin regulatory subunit B1)
- KRTDAP (keratinocyte differentiation associated protein)
- EML1 (EMAP like 1)
- NDRG2 (NDRG family member 2)
- POLE2 (DNA polymerase epsilon 2, accessory subunit)
- ZFAND2B (zinc finger AN1-type containing 2B)
- ZNF555 (zinc finger protein 555)
- MGRN1 (mahogunin ring finger 1)
- NPR1 (natriuretic peptide receptor 1)
- PEX6 (peroxisomal biogenesis factor 6)
- SH3BGR (SH3 domain binding glutamate rich protein)
- KHNYN (KH and NYN domain containing)
- CCDC106 (coiled-coil domain containing 106)
- MAP7D1 (MAP7 domain containing 1)
- LRRC23 (leucine rich repeat containing 23)
- LTBP4 (latent transforming growth factor beta binding protein 4)
